CPC008 MCF7 6H-BRD-K79554012-10.0
Homo sapiens, Enrichr library LINCS L1000 Chem Pert

Set type: genes differentially expressed after treatment with a drug or compound
Resource: https://clue.io/

Up-regulated or higher (64):
- MLLT11 (MLLT11 transcription factor 7 cofactor)
- CCR2 (C-C motif chemokine receptor 2)
- LMX1B (LIM homeobox transcription factor 1 beta)
- PLS1 (plastin 1)
- TMEM109 (transmembrane protein 109)
- FOXO4 (forkhead box O4)
- MACROH2A1 (macroH2A.1 histone)
- BAX (BCL2 associated X, apoptosis regulator)
- DNAH3 (dynein axonemal heavy chain 3)
- PKP3 (plakophilin 3)
- ABCC3 (ATP binding cassette subfamily C member 3)
- ARFRP1 (ARF related protein 1)
- MELK (maternal embryonic leucine zipper kinase)
- DAG1 (dystroglycan 1)
- EPHX2 (epoxide hydrolase 2)
- AQP1 (aquaporin 1 (Colton blood group))
- AP1S1 (adaptor related protein complex 1 subunit sigma 1)
- EHMT1 (euchromatic histone lysine methyltransferase 1)
- NFIB (nuclear factor I B)
- GHR (growth hormone receptor)
- CALCRL (calcitonin receptor like receptor)
- FZD9 (frizzled class receptor 9)
- HSPH1 (heat shock protein family H (Hsp110) member 1)
- GBE1 (1,4-alpha-glucan branching enzyme 1)
- BNIP3 (BCL2 interacting protein 3)
- ATXN10 (ataxin 10)
- AKR1C3 (aldo-keto reductase family 1 member C3)
- H2AX (H2A.X variant histone)
- CCDC144A (coiled-coil domain containing 144A)
- CCR9 (C-C motif chemokine receptor 9)
- FRZB (frizzled related protein)
- ZC3H7B (zinc finger CCCH-type containing 7B)
- IGHM (immunoglobulin heavy constant mu)
- DR1 (down-regulator of transcription 1)
- CTSS (cathepsin S)
- CD3E (CD3 epsilon subunit of T-cell receptor complex)
- BMP15 (bone morphogenetic protein 15)
- CPNE3 (copine 3)
- CCNA2 (cyclin A2)
- DPM2 (dolichyl-phosphate mannosyltransferase subunit 2, regulatory)
- ANK3 (ankyrin 3)
- LAMA3 (laminin subunit alpha 3)
- CA12 (carbonic anhydrase 12)
- AMZ2 (archaelysin family metallopeptidase 2)
- CGREF1 (cell growth regulator with EF-hand domain 1)
- ASPH (aspartate beta-hydroxylase)
- CMPK1 (cytidine/uridine monophosphate kinase 1)
- KAZN (kazrin, periplakin interacting protein)
- ARL4C (ARF like GTPase 4C)
- CFH (complement factor H)
- ATN1 (atrophin 1)
- DUSP22 (dual specificity phosphatase 22)
- HSD17B11 (hydroxysteroid 17-beta dehydrogenase 11)
- CAT (catalase)
- ALDH18A1 (aldehyde dehydrogenase 18 family member A1)
- MTCL1 (microtubule crosslinking factor 1)
- APBB2 (amyloid beta precursor protein binding family B member 2)
- RASA1 (RAS p21 protein activator 1)
- BIRC2 (baculoviral IAP repeat containing 2)
- DHRS12 (dehydrogenase/reductase 12)
- AMT (aminomethyltransferase)
- GPX1 (glutathione peroxidase 1)
- AP1S2 (adaptor related protein complex 1 subunit sigma 2)
- C6orf62 (chromosome 6 open reading frame 62)

Down-regulated or lower (40):
- AAGAB (alpha and gamma adaptin binding protein)
- AASS (aminoadipate-semialdehyde synthase)
- ACKR1 (atypical chemokine receptor 1 (Duffy blood group))
- ARHGAP25 (Rho GTPase activating protein 25)
- ASGR1 (asialoglycoprotein receptor 1)
- BAHCC1 (BAH domain and coiled-coil containing 1)
- BMP4 (bone morphogenetic protein 4)
- CD84 (CD84 molecule)
- CEP104 (centrosomal protein 104)
- CFLAR (CASP8 and FADD like apoptosis regulator)
- CUL9 (cullin 9)
- DIPK2B (divergent protein kinase domain 2B)
- DMAC2L (distal membrane arm assembly component 2 like)
- DSP (desmoplakin)
- EIF3M (eukaryotic translation initiation factor 3 subunit M)
- ELK4 (ETS transcription factor ELK4)
- EYA2 (EYA transcriptional coactivator and phosphatase 2)
- FERMT2 (FERM domain containing kindlin 2)
- GPATCH8 (G-patch domain containing 8)
- HINT1 (histidine triad nucleotide binding protein 1)
- HRH3 (histamine receptor H3)
- HUNK (hormonally up-regulated Neu-associated kinase)
- IFNA14 (interferon alpha 14)
- JPT2 (Jupiter microtubule associated homolog 2)
- KCNK5 (potassium two pore domain channel subfamily K member 5)
- LGALS8 (galectin 8)
- MAP2K3 (mitogen-activated protein kinase kinase 3)
- MAPRE3 (microtubule associated protein RP/EB family member 3)
- MVB12B (multivesicular body subunit 12B)
- NOS2 (nitric oxide synthase 2)
- NOSIP (nitric oxide synthase interacting protein)
- NUSAP1 (nucleolar and spindle associated protein 1)
- PCM1 (pericentriolar material 1)
- PCNA (proliferating cell nuclear antigen)
- RB1 (RB transcriptional corepressor 1)
- RFX5 (regulatory factor X5)
- SFN (stratifin)
- TALDO1 (transaldolase 1)
- TANC2 (tetratricopeptide repeat, ankyrin repeat and coiled-coil containing 2)
- WNT6 (Wnt family member 6)
